Organism: Mus musculus (genes given as human orthologs)
Source: Harmonizome dataset RummaGEO Gene Perturbation Signatures
Set type: gene perturbation
Association: gene-gene perturbation associations by differential expression of genes across RNA-seq samples from NCBI GEO
Measurement: gene expression by RNA-seq

Increased expression (844):
AAK1, ABAT, ABCC8, ABI1, ABLIM2, ABR, ACADSB, ACOT11, ACSBG1, ACSL6, ADAM22, ADAM23, ADARB1, ADCY1, ADCY2, ADCY5, ADGRB3, ADORA1, ADRB1, AGFG2, AGT, AGTPBP1, AHCYL2, AIF1, AJM1,
AK5, AKAIN1, AKAP5, AKAP6, AKTIP, ALDOC, AMPH, ANAPC2, ANK2, ANKH, ANKRD34B, ANKRD63, ANKS1B, AP3B2, APBA2, APP, ARF3, ARHGAP12, ARHGAP15, ARHGEF25, ARHGEF9, ARL8A, ARPP21, ASIC1, ASPHD1,
ASPHD2, ASPNAT, ASTN1, ATCAY, ATP13A5, ATP1B1, ATP2B1, ATP2B2, ATP6V0E2, ATP6V1A, ATP8A1, ATRN, ATXN1, B3GALT1, B3GAT1, BAALC, BAIAP2, BCAN, BCL11A, BCL11B, BDH1, BDNF, BHLHE22, BHLHE40, BICRAL,
BMERB1, BRINP1, BRSK2, BTBD8, C11orf87, C1orf216, C1QL2, C1QL3, C4orf50, CACNA1A, CACNA1B, CACNA1D, CACNA1E, CACNA1I, CACNA2D1, CACNA2D3, CACNG2, CADM2, CADM3, CADPS, CADPS2, CALM2, CALN1, CAMK1D, CAMK2A,
CAMK2N1, CAMKK1, CAMTA1, CASKIN1, CBX6, CCDC148, CCDC149, CCDC85A, CCDC92, CCL27, CCNA1, CD47, CDH12, CDH13, CDK14, CDK5, CDK5R1, CDK5R2, CDKL2, CDKL5, CDS2, CELF2, CELF4, CELF6, CELSR2,
CENPO, CERS4, CFAP100, CFAP68, CHD5, CHDH, CHGA, CHGB, CHL1, CHN1, CHPF2, CHRM1, CHRNA4, CHST11, CHST2, CHST8, CIB2, CKMT1B, CLCN4, CLDN10, CLDN14, CLIP4, CLMN, CLRN1, CLU,
CMIP, CNKSR2, CNNM1, CNNM2, CNP, CNRIP1, CNTN1, COL19A1, COQ8A, CPE, CPLX1, CPLX2, CPNE4, CREBRF, CRH, CRIM1, CRYM, CSMD1, CSMD2, CSPG4, CSPG5, CSRNP3, CTIF, CTNNA2, CTNND2,
CTTNBP2, CTXN2, CX3CL1, CYGB, CYP19A1, CYP4V2, CYRIA, DAZL, DBNDD2, DCDC2, DCLK1, DCUN1D4, DEXI, DGKB, DGKE, DGKG, DGKH, DHRS7, DIO2, DIRAS2, DKK3, DLG4, DLGAP1, DMTN, DMXL2,
DNAAF9, DNAH12, DNAH9, DNAJB4, DNAJC6, DNAL1, DNER, DNM1, DNM3, DOCK4, DOCK9, DPF1, DPP6, DRC5, DSCAM, DSCAML1, DTNA, DTX1, DUSP8, DYNLT3, EEF1A2, EFHD1, EFNA3, EGR3, EGR4,
EHD3, ELAPOR1, ELAVL3, ELAVL4, ELFN2, ELMOD1, ENO2, ENPP5, ENTREP2, EPB41L1, EPDR1, EPHA5, EPHX4, EPM2A, EPS15, ERC2, EVI5L, EXTL2, FA2H, FAAH, FAIM2, FAM107A, FAM131A, FAM168A, FAM171B,
FAM216A, FAM217B, FAM43B, FBXL16, FBXO31, FBXO9, FBXW7, FEZ1, FGF13, FGF14, FOLH1, FRMPD4, FRRS1L, FSTL5, GABARAPL1, GABARAPL2, GABBR1, GABBR2, GABRA1, GABRA4, GABRA5, GABRB1, GABRG1, GABRG2, GAD1,
GALNT13, GALNT14, GALNT17, GALNT9, GDAP1, GDAP1L1, GDE1, GFAP, GFOD1, GFRA4, GJC2, GLRA2, GLRB, GLS, GNAL, GNAO1, GNAZ, GNB5, GOLGA7B, GP1BB, GPCPD1, GPM6A, GPM6B, GPR135, GPR158,
GPR176, GPR26, GPR37, GPR37L1, GPR85, GPRASP2, GPRIN3, GRB14, GRIA1, GRIA2, GRID1, GRIK4, GRIN2A, GRIN2B, GRM1, GRM5, GRM7, GRM8, GRP, GUCY1B1, H2AC25, HAPLN2, HAPLN4, HAVCR2, HCN1,
HDAC6, HECTD4, HEPACAM, HIPK4, HIVEP2, HIVEP3, HK1, HNMT, HOMER2, HPCAL4, HRK, HS3ST2, HS3ST4, HSPA12A, HSPA2, HSPA4L, HTR1A, HTR5A, HYCC2, ICAM5, ID4, IDH3B, IDS, INA, INPP1,
INPP4A, INSYN1, ISLR2, JAKMIP3, KALRN, KCNA2, KCNAB1, KCNB1, KCNB2, KCNC1, KCNC3, KCND2, KCNF1, KCNG4, KCNH3, KCNH7, KCNIP4, KCNJ1, KCNJ11, KCNJ3, KCNJ9, KCNK2, KCNK9, KCNMB2, KCNN1,
KCNQ2, KCNQ3, KCNQ5, KCNS2, KCNT1, KCNU1, KCNV1, KCTD16, KIAA0408, KIAA0513, KIAA1549L, KIF17, KIF1A, KIF5A, KIF5C, KIFAP3, KIRREL3, KLHL3, KRT222, KRT73, KSR1, KSR2, L1CAM, LANCL1, LARP6,
LDB2, LDHB, LEMD3, LGI1, LGI3, LINGO1, LINGO2, LMBR1, LMTK1, LOC728392, LRFN5, LRRC17, LRRC4, LRRC49, LRRC4C, LRRC7, LRRN2, LRRN3, LRRTM2, LSAMP, LTK, MACROD2, MAG, MAGI2, MAL2,
MAN2A2, MAP1A, MAP2, MAP7, MAP9, MAPK10, MAPK8IP2, MAPK9, MAPT, MARCHF2, MAST3, MATK, MCF2L, MCHR1, MDGA2, ME1, ME3, MEF2A, MEGF9, MEIG1, MFSD6, MGAT3, MGAT4C, MGAT5, MGLL,
MICAL2, MLC1, MMD, MMD2, MMP24, MOG, MPP2, MPP3, MRTFA, MRTFB, MTCL3, MTFP1, MTMR1, MTSS2, MTUS2, MXD4, MYCBP2, MYH15, MYT1L, N4BP2L1, NALCN, NALF1, NAP1L2, NAP1L5, NAPB,
NAPG, NAT14, NAV3, NBEA, NCALD, NCAN, NCKIPSD, NCOA1, NCOA7, NCS1, NDRG1, NDRG2, NDRG4, NECAB1, NEDD4L, NEFL, NEGR1, NETO1, NEUROD2, NEUROD6, NEXMIF, NFIA, NFIB, NFIC, NFIX,
NIPAL3, NLGN1, NLGN3, NOVA2, NPAS1, NPAS2, NPDC1, NPTX1, NPTXR, NPY, NPY5R, NRCAM, NRG3, NRGN, NRIP3, NRSN1, NRXN1, NRXN2, NRXN3, NSF, NSG1, NSMF, NT5DC3, NTM, NTNG1,
NTRK2, NTRK3, NTS, NTSR2, NWD1, NXPH1, OAZ3, OCIAD2, OGFOD1, OLFM1, OPCML, OPHN1, OPN1MW, OR51B4, OSBPL1A, OXCT1, OXTR, PAK3, PAQR8, PAQR9, PCDH10, PCDH17, PCDH19, PCDH20, PCDH9,
PCDHAC1, PCDHB14, PCDHB15, PCDHB2, PCLO, PCMTD1, PCSK1N, PCSK2, PDE4B, PEX5L, PFN2, PGAP4, PGM2L1, PHACTR1, PHF24, PIGZ, PINK1, PITPNM2, PKIA, PLCB1, PLCL1, PLEKHB1, PLP1, PLPP3, PLPPR1,
PLPPR2, PLPPR4, PLS3, PLXNA4, PMEPA1, PNMA2, PNMA8A, PNMA8B, PNPLA8, POU2F2, POU3F3, PPARGC1A, PPFIA2, PPFIA3, PPM1E, PPM1K, PPP2R2B, PPP2R2C, PPP3CA, PPP3CB, PPP3CC, PPP3R1, PRDM8, PRICKLE2, PRKCA,
PRKCB, PRKCE, PRKCG, PRNP, PRR18, PSD3, PSMB8, PTGDS, PTPRD, PTPRE, PTPRT, PURA, RAB26, RAB3A, RAB3C, RAB6B, RALYL, RAPGEF5, RAPGEFL1, RASD2, RASGRF2, RASGRP1, RASL10A, RBFOX1, RBFOX3,
RCAN2, REPS2, RESP18, RETN, RGS17, RGS4, RGS7, RGS7BP, RGS8, RHOBTB2, RHOV, RIC3, RIMBP2, RIMS1, RIPOR2, RIT2, RNF11, RNF112, RNF14, RNF150, RNF182, RNF32, ROGDI, RORA, RORC,
RPRML, RTN1, RTN4RL1, RUFY3, RWDD2A, RYR2, RYR3, S100B, SAMD12, SARAF, SCG2, SCG3, SCG5, SCN2A, SCN3A, SCN8A, SCN9A, SCRN1, SCRN3, SCRT1, SDCCAG8, SEPTIN3, SEPTIN4, SEPTIN8, SERINC1,
SERPINI1, SEZ6L, SEZ6L2, SGCZ, SGSM2, SGTB, SH2D1A, SH2D5, SH3RF3, SHANK1, SHISA4, SHISA6, SHISA7, SIK3, SIPA1L1, SIRPA, SLC12A5, SLC16A7, SLC1A1, SLC1A2, SLC1A3, SLC22A17, SLC24A2, SLC24A3, SLC26A4,
SLC2A13, SLC32A1, SLC35F1, SLC35F4, SLC39A12, SLC4A10, SLC4A3, SLC4A4, SLC66A2, SLC6A11, SLC7A11, SLC7A14, SLC7A4, SLC9A2, SLC9A4, SLITRK3, SLITRK4, SMIM17, SNAP25, SNAP91, SNCA, SNPH, SNRPN, SNTN, SNX16,
SOBP, SOCS5, SORCS3, SORL1, SORT1, SPAG6, SPARCL1, SPATA2L, SPHKAP, SPOCK1, SPOCK2, SPOCK3, SPRN, SPTBN2, SRARP, SRPK2, SRRM3, SRRM4, SST, SSTR3, ST6GALNAC5, ST8SIA3, STAC, STAU2, STMN2,
STUM, STX18, STXBP1, STXBP5, SV2A, SV2B, SVOP, SYN2, SYNDIG1, SYNE1, SYNGR3, SYNJ1, SYNM, SYT11, SYT13, SYT4, SYT7, TAC1, TBATA, TECPR1, TENM2, THEM4, THRB, THY1, TIMP4,
TLE5, TMCO5A, TMEFF2, TMEM150C, TMEM151A, TMEM178B, TMEM200A, TMEM212, TMEM229A, TMEM25, TMEM271, TMEM38A, TMEM50B, TMEM63C, TMEM8B, TMOD2, TMX4, TNIK, TPPP, TRAPPC10, TRERF1, TRIM2, TRIM9, TRIQK, TRNP1,
TTLL11, TTLL7, TTYH1, TUB, TUBB2A, UBE2QL1, UBL3, UGT8, ULK2, UNC13B, UNC79, UNC80, UNKL, UPP2, USP20, VAMP1, VIP, VLDLR, VSNL1, VSTM2A, VSTM2L, VWA3B, VWC2L, WASL, WBP2,
WDR13, WDR93, WIPF3, WSB2, XYLT1, ZBTB20, ZBTB38, ZBTB4, ZBTB47, ZBTB7A, ZCCHC18, ZFHX2, ZKSCAN2, ZNF23, ZNF365, ZNF536, ZNF804A, ZNF831, ZYG11B

Decreased expression (1117):
CHRAC1, NOP9, CWC27, TCEAL9, GART, TNKS2, LRIG3, HNRNPU, PWWP3A, CNPY4, CASP8AP2, H3C13, SMARCC1, IMP4, TEX10, GON7, ASB4, NUCLEOLIN, DNAJC2, XRCC5, MCM5, UBAP2, LARP4, TTLL12, CDK2AP1,
MCM10, BRD1, HIRIP3, DDX41, CNIH4, PRDX2, OBI1, NXN, PTPRF, HOXC10, RPL38, PFAS, RCN1, PIGV, RPL36AL, SOX4, ULK4, CCNT1, PPAT, PWWP3B, PARD3, SMYD1, HOXA6, MTAP, TJP2,
RPS17, ADARB2, UBE2C, TNRC6A, NUDCD1, NFATC3, NOAZFP, POLR2I, SART3, OAZ1, CDT1, RSL1D1, AK6, SIX4, MAP3K7, DPH3, HSPA14, PTGR1, ERBB2, NIP7, RPS11, UTP6, TAF1D, NEDD9, HMGB1,
CALD1, SHC1, GMNN, CENPK, CENPL, LSG1, MCM6, CDCA5, DLGAP5, KNL1, SFRP1, TRAM1, PHLDB2, EHD4, IRX5, SRBD1, WDR36, KIF11, AHCTF1, MBD4, PARD6G, TTK, CNOT6, PSMD2, CENPQ,
RBM44, NAA50, RPLP2, SLC12A7, KIF20B, SLC30A7, SLC25A37, STYXL2, ALYREF, PTCRA, GAS1, TCF7L1, TRIP6, SRRM1, TXNDC9, LRRC1, BMP4, CAPNS2, POLR2J, VANGL1, NUP155, LMAN2, TET1, EPB41L5, NONO,
ZCCHC10, SFPQ, SIRAL1, CTDSPL2, RRBP1, BUB1B, VCP, BUB3, FAM111A, BUD13, NOP16, GJD3, MTFR1, EIF4G2, CHD4, METAP2, UTP3, HSPA4, HBZ, PLIN2, MCM3, DTL, PCLAF, CBX5, SRRT,
UBE2I, RPL41, APELA, NPM1, ITGA9, DDX18, MED17, RPS5, ACTA2, TCF3, EXOSC2, NINL, FANCD2, DES, P3H1, GEN1, CSE1L, TMEM183A, MEIS1, TDP2, HSPD1, SMC2, CCNB2, H3C1, TTF2,
MICU2, RSPO4, NUSAP1, KIF18B, EMILIN2, BICDL2, CCNE2, HOXC11, SMC6, NACA, NRTN, SF3B3, AK2, TARS1, NOL11, ASH2L, TLE3, ZNF322, RPL7L1, LMAN1, DLK1, ELF2, POLR1C, USP47, HOXA2,
UBAP2L, SKP2, PABPC4L, YBX3, PIM1, DNAJC8, UPK3B, SACK1G, EBNA1BP2, GLRX5, CENPS, COIL, PRDX1, TNFAIP1, SNX18, IVNS1ABP, PITX2, ODC1, SNRPD1, PES1, GPX1, FBXL7, PASK, NME6, ARHGAP29,
EIF4EBP2, CYB5R5, SINHCAF, MOGAT2, PPA1, MKI67, TMOD3, SMC5, TRAF4, MTR, SP1, E2F8, PBX3, IGF2BP2, BRD3, SRSF10, ZCCHC9, PTMA, SDC1, NANS, PTBP3, RRP12, CSRP2, TMED1, LDHA,
SLX4, GPC6, EIF1AD, MTHFD2, PCDH18, CUL7, RAD21, SUV39H2, AURKA, MSH6, HEMGN, RRAS2, HAUS6, MYL2, PKN3, C18orf54, EXO1, AMER1, CCDC77, CDC6, XRN2, VCAN, NUF2, GLIPR2, POFUT3,
ETF1, COL9A1, ESRP2, NEXN, CCT2, TRMT10A, TCP1, UTP11, UBE4B, PLK4, ENO3, PDS5A, EDA2R, PDE3B, RTEL1, PWP1, TRIM27, SEPTIN2, RPL22, CENPA, CPA2, ROR2, PI4KB, DNM2, HNRNPA3,
RCOR1, FEM1C, PPIP5K2, EIF5B, ANP32B, NKX6-1, MAPRE1, FKBP9, CCND1, RBM8A, MPHOSPH10, METTL13, LBR, TYMS, GRWD1, KDM1A, FBXO5, DDX27, POLR1E, ERFE, ATAD5, DCBLD2, RRM2B, NUP188, PBK,
RCCD1, TGIF1, PGK1, NT5DC2, CD24, MED11, RND3, NSL1, NXT1, HMGXB4, FANCL, PPP1CA, PHF23, EIF3J, ART4, RIF1, LIG1, BNC1, RAD18, SMARCE1, TAB2, APEX2, HOXA10, DBF4, EXOSC8,
DKC1, SPC25, CDC37, FSTL1, ZGRF1, TUT4, COPS3, AMMECR1, CKAP4, CCDC34, PDAP1, HOOK2, VARS1, FOXC1, MYL3, PLK1, CHEK2, NUP98, TBX3, PTCD3, KPNB1, ZNF184, SEPHS1, HDLBP, WDR89,
BIRC5, PAPOLA, CCNF, COX16, CEMIP2, FAU, KIF14, SPTA1, PLEKHG2, GPC3, NOLC1, PBDC1, LTO1, RAB8A, LIN28B, DCUN1D5, SEPTIN11, RBBP7, CHEK1, WNT6, SMC3, UTP15, MED4, DHX15, CENPE,
BOLA2B, EBF2, UMPS, NUFIP1, SIX5, DCTPP1, DQX1, PRR5, GINS2, SALL4, GATAD2A, RANBP17, CHD1, MCM7, TCF12, KIF20A, SNRPB2, CBX1, INIP, TPM2, MLEC, RBM12, HAND2, RAI14, NAP1L1,
EIF3A, NKX2-3, TSR1, SELENOH, YIPF2, GFI1B, CBX3, NUP85, DIS3, MCM8, IMMT, SIVA1, RPS23, MDC1, JPT1, RPS18, RBM4, SCT, CPAP, PSMD7, LMNB1, BLMH, KIF2C, IMPA2, MPHOSPH6,
BAZ1A, PRPF40A, UBE2S, FUBP3, TPM1, FREM2, XRCC1, MAPK6, IGDCC3, DDX46, SERBP1, FUBP1, SUPV3L1, LPP, WDR77, TRIM71, DNAH14, RPL15, CDCA2, DEF8, ELK3, CDV3, NUP62, RBM5, DDX21,
GJB5, STT3B, GNL3, NCAPD2, BRCA2, ST13, MBNL3, GEMIN5, ZNF217, MYO1B, HMMR, SF3A1, LYAR, RPS19, ADAMTS12, EVX2, ME2, PITPNB, RPL37A, SMIM1, RRP1B, TTC9C, SDAD1, CTDSP1, TSPEAR,
CNBP, XTBD1, ARIH2, COL18A1, DDOST, STOML2, NPLOC4, HSPA5, KDR, LSM7, NOL10, RPSA, RCC2, NOL7, CCND2, PDIA6, COL1A2, FAM76B, UFD1, PPM1D, CTDSP2, PRPF38B, SMCHD1, RAD51AP1, CENATAC,
MIF, AGO2, HES3, SOX13, PSMA2, GTF3C6, HMGN1, RPS13, CDK4, RRP8, USP44, TMA16, RPL29, TTN, BAZ1B, SOX11, SPDL1, ANKRD1, PREP, SYCE2, INTS7, CD320, PKN2, CTPS1, CDK1,
REEP4, PPP2R1B, QSER1, LRRC59, TBXT, CENPP, TNNT1, RPL35, COL26A1, HOXB7, HMCN1, NR6A1, ALDH16A1, CCNA2, PTPN13, HIF1A, RPL10A, DNMT1, OTUD4, DHFR, PWP2, DEPDC1, NDC80, HMGA2, HAUS3,
HAND1, CCT8, CHLSN, RPUSD2, EYA3, EARS2, SNRPC, EEF1B2, DDX39A, FBLN1, MECOM, SNX5, SREK1, TIMP1, PRTG, DNAJC9, LARP7, POFUT1, AMOTL1, HOXC8, INCENP, MELK, ZNHIT6, IRX1, HOXB4,
FRY, ARID3B, EED, UBA6, RPL34, SSRP1, FSAF1, HSD11B2, SEC11A, HOXC9, DERA, PLAGL1, PRMT1, HOXB8, MYL7, HMGB2, TRUB2, MYH6, ZNF24, RBBP8, MYBPC3, ASPM, SMARCA5, RBMS1, CDCA3,
PIMREG, TNPO1, RPS27L, RAP1B, ATF7IP2, SUPT16H, WIZ, TRIP13, OSTN, MTFR2, PTGES, TRA2A, CCNJL, FOXB1, SAMHD1, KNOP1, PRPF3, PAX3, PHB1, G3BP1, IFITM5, SIN3A, GATA1, KDM5C, CCNB1,
PPAN, TBX20, GTPBP4, RPS4X, SLF2, PRKRIP1, MIS18BP1, KIN, ETS1, DIABLO, SF3B2, DNAJC10, DDX3X, PPP4R1, IGF2BP1, GBX2, HELLS, CENPM, FBXO30, RBBP4, POLA1, LPAR4, POC1B, XRCC6, VENTX,
TMEM123, SHMT2, UTP23, HOXB2, TANGO6, CENPN, TIPIN, HOXC5, GALNT1, MAP2K2, PLAGL2, RPLP1, IGF2BP3, HOXD4, NANOG, EMC8, PRRC1, COL4A6, ZBTB35, HASPIN, NDC1, GREB1, PHOX2B, G2E3, RRM1,
LSM12, KIRREL1, CNOT1, SSB, PDE7A, HOXA3, BRD8, SNAP23, HBE1, C2orf76, ELAVL1, HADHA, TINAGL1, HOXD3, HEATR1, SMTNL1, MAT2A, SPATS2, NPM3, SNRPE, VNN1, HESX1, ERI2, HIF1AN, TTC23,
C6orf120, CPSF6, MIS12, H1-4, ZNF276, CDX4, ACTN1, MAPK1IP1L, CAPRIN1, KNSTRN, SOWAHD, MYBBP1A, KIF15, TEDC2, MGAM, SAPCD2, EIF3I, SDE2, NKX2-5, CIP2A, KIF22, GTF3A, ZNF516, FBN2, CBX2,
WDR55, PITX1, CFDP1, H2AZ2, EPRS1, PTP4A2, ERCC6L, IRX2, DECR1, NHP2, SNRNP25, NUDT1, ZCCHC3, RNASEH2A, SUV39H1, SHISA3, S1PR2, FANCM, HK2, PSMB3, HNRNPD, RNF122, PRDX4, PRICKLE3, SGO2,
LPAR2, PDIA3, CASP3, SETD1B, DHCR24, TADA2A, GJB3, POLE3, LEF1, HOXD8, TTLL4, MNS1, TPM4, PIF1, SRSF7, VCF1, UHRF1, DUT, RPL6, MDK, S100A11, EIF3D, AKAP8, SPAG5, N4BP2,
MAML3, KLHDC4, RPS28, RARS2, TUFM, IMPDH2, HOXD10, SEPTIN10, VASH2, RNPS1, KEL, COMMD2, KCTD20, PUM1, SFRP2, HOXA13, NES, MYH10, MAGT1, USP1, USP39, RACK1, ATM, RPA2, CREB1,
HOXC6, POLD1, KAT8, TRIM55, NCAPG, IRX4, ING5, WDR3, COX14, ZMYM1, YEATS4, CSRP3, RPL23, SCAF4, EIF2S2, HOXA1, SKAP2, SNRNP200, MALSU1, MBTD1, YAE1, MMP14, EZH2, NOP58, EIF4EBP1,
RPL27A, MRE11, BYSL, TRIM10, NOC2L, DNAJC11, SEC61G, UNG, DNMT3B, HAT1, SNW1, ISL1, PPIL1, CKAP2L, PAFAH1B3, RESF1, SOAT1, TMEM39A, NEDD4, RPL7A, NOP56, SRSF3, SET, JPT2, CDC34,
HNRNPC, ATIC, DEK, NASP, BMP5, MNX1, RPS3, BUB1, ACVR2B, WASF2, RANBP1, RUVBL1, STAB1, TEDC1, HEATR3, RPF2, CCNE1, MBTPS1, SGO1, ACP1, ACTC1, SLC16A3, TXLNA, SMO, ZC3HAV1L,
SARNP, XKR5, GLI3, CTU2, PSRC1, HNRNPM, H1-5, AMBP, EVA1B, CENPF, ZFHX3, TOP2A, CLSPN, KIF23, FTSJ3, SLC4A1, CMTM8, NCKAP1, P4HB, GLOD4, RBM14, AK9, EIF4B, CDC25A, ATPAF2,
MRPL12, ARID3A, CHD7, PTCH1, VANGL2, SMC1A, LMNB2, EEF1D, BRIX1, LSM3, DAG1, FARP1, HNRNPA0, HOXA5, CNN2, LY75, SNRPA1, CAAP1, CHSY1, TRIP12, HOXD11, SLC2A3, SENP1, NUDT4, PNN,
MRPS5, CCN4, ZC3H18, WDR45B, ZNF710, EPHB4, YAP1, ZNF207, XPO4, E2F2, ITGA6, TRAF2, TRAM2, HMGN2, GALK1, TOMM70, RFC3, PHF5A, NOP2, POLR1A, SLC38A2, HOXB6, PRRX1, PARL, TMEM26,
GTF2E2, MYL4, RPS16, SKA1, GOLT1B, ATAD2, TAX1BP3, SOCS6, PDCD11, SMC4, GRB10, CDC14B, PRC1, PMP22, SLC38A4, FOXA2, SNRPG, APLNR, BORA, AHCY, PUM3, LSM4, FZD2, SAR1A, CANX,
SYNCRIP, RCBTB1, MYBL2, DACH1, NSMCE4A, FGF3, RPS6KA6, YBX1, EIF4A1, TRA2B, KRT14, TBX4, KRT19, ISX, ISY1, SERF2, EFNA4, AUNIP, SHQ1, SIGMAR1, MCMBP, RCSD1, TCOF1, POU3F2, HOXB9,
UCK2, FYTTD1, U2SURP, IGFBP4, RPL8, EVX1, METTL21A, MSN, REST, BRIP1, MEX3A, CDX2, RACGAP1, HNRNPDL, TAL1, PABIR2, WNT5A, NIFK, PPP4R2, CDCA8, RPL7, CRABP1, CXCR2, RBPJ, ALG3,
GSPT1, DEPDC1B, RRM2, PA2G4, UTP20, ZFP41, ESRP1, INTS5, CDCA7L, IWS1, GREB1L, PRPF31, MAP3K1, WDR43, OGFR, MYCBP, TARDBP, RPL5, MAD2L1, TACC3, ERI1, HOXA7, CDC20, RGN, SS18,
SLC43A3, HBS1L, UBE2J1, HOXB3, HIC2, TPX2, MITD1, ITGB1, TMEM131L, CPSF1, MRPL47, KIF4A, HJURP, VRK1, PARP1, RPL36A, CLCN5, MTA3, BRCA1, CENPW, DNPH1, LIN28A, SLC2A1, BARX1, HNRNPAB,
UTP25, RCL1, MACROH2A1, HAPLN3, PRPF4, PTBP1, FIGNL2, MATN3, THOC3, KDELR2, ACIN1, ZNF830, FOXM1, ZWILCH, SPART, SIX1, MRPL38

Gene set: GSE119498_0_v_5_setd5_mouse
wt e9.5 strain c57bl/6j whole embryo age wild type vs hc ko strain c57bl/6j left hippocampus ca region age adult (2 3.5 months old) cmv cre setd5 fl/+ (RummaGEO, )
Study: GSE119498
Link: https://rummageo.com/term-search?q=GSE119498
